CPC006 HT115 6H-auranofin-10.0
Homo sapiens, Enrichr library LINCS L1000 Chem Pert

Set type: genes differentially expressed after treatment with a drug or compound
Resource: https://clue.io/

Up-regulated or higher (122):
- CCND1 (cyclin D1)
- NOX4 (NADPH oxidase 4)
- DR1 (down-regulator of transcription 1)
- ATP11A (ATPase phospholipid transporting 11A)
- PTK2B (protein tyrosine kinase 2 beta)
- DICER1 (dicer 1, ribonuclease III)
- TNPO2 (transportin 2)
- FOXC2 (forkhead box C2)
- CALCRL (calcitonin receptor like receptor)
- BHMT (betaine--homocysteine S-methyltransferase)
- ZNF10 (zinc finger protein 10)
- KLK2 (kallikrein related peptidase 2)
- LAMB4 (laminin subunit beta 4)
- CARMIL1 (capping protein regulator and myosin 1 linker 1)
- CCR9 (C-C motif chemokine receptor 9)
- ARHGAP19 (Rho GTPase activating protein 19)
- AKR1B1 (aldo-keto reductase family 1 member B)
- CAPN11 (calpain 11)
- MAP2K2 (mitogen-activated protein kinase kinase 2)
- ADCY2 (adenylate cyclase 2)
- SYNGR3 (synaptogyrin 3)
- ACTG1 (actin gamma 1)
- DCAF10 (DDB1 and CUL4 associated factor 10)
- MEIS3P1 (Meis homeobox 3 pseudogene 1)
- ARHGAP33 (Rho GTPase activating protein 33)
- NPHS1 (NPHS1 adhesion molecule, nephrin)
- NALF1 (NALCN channel auxiliary factor 1)
- APOE (apolipoprotein E)
- UBQLN2 (ubiquilin 2)
- NOSIP (nitric oxide synthase interacting protein)
- UTP14A (UTP14A small subunit processome component)
- UBE2C (ubiquitin conjugating enzyme E2 C)
- HUNK (hormonally up-regulated Neu-associated kinase)
- HNRNPAB (heterogeneous nuclear ribonucleoprotein A/B)
- GULP1 (GULP PTB domain containing engulfment adaptor 1)
- NPEPL1 (aminopeptidase like 1)
- SOX11 (SRY-box transcription factor 11)
- ZNF586 (zinc finger protein 586)
- SH3BP5 (SH3 domain binding protein 5)
- MELK (maternal embryonic leucine zipper kinase)
- GNAT1 (G protein subunit alpha transducin 1)
- EN1 (engrailed homeobox 1)
- AMDHD2 (amidohydrolase domain containing 2)
- MACROH2A1 (macroH2A.1 histone)
- ASMTL (acetylserotonin O-methyltransferase like)
- AP2S1 (adaptor related protein complex 2 subunit sigma 1)
- LOXL1 (lysyl oxidase like 1)
- ANKRD10 (ankyrin repeat domain 10)
- ABCA5 (ATP binding cassette subfamily A member 5)
- ZNF91 (zinc finger protein 91)
- HSP90B1 (heat shock protein 90 beta family member 1)
- ARHGAP35 (Rho GTPase activating protein 35)
- CHD8 (chromodomain helicase DNA binding protein 8)
- CD44 (CD44 molecule (IN blood group))
- LAP3 (leucine aminopeptidase 3)
- JPT2 (Jupiter microtubule associated homolog 2)
- VWA7 (von Willebrand factor A domain containing 7)
- FAM149B1 (family with sequence similarity 149 member B1)
- CCDC59 (coiled-coil domain containing 59)
- ARL6IP1 (ARL6 interacting reticulophagy regulator 1)
- MSX1 (msh homeobox 1)
- IGFBP1 (insulin like growth factor binding protein 1)
- NCR3 (natural cytotoxicity triggering receptor 3)
- CDC45 (cell division cycle 45)
- OXSR1 (oxidative stress responsive kinase 1)
- CDHR1 (cadherin related family member 1)
- AQP1 (aquaporin 1 (Colton blood group))
- ASRGL1 (asparaginase and isoaspartyl peptidase 1)
- CDC40 (cell division cycle 40)
- BSPRY (B-box and SPRY domain containing)
- HLTF (helicase like transcription factor)
- GRN (granulin precursor)
- CALU (calumenin)
- BIN1 (bridging integrator 1)
- ZNF83 (zinc finger protein 83)
- ME2 (malic enzyme 2)
- NBR1 (NBR1 autophagy cargo receptor)
- IGHM (immunoglobulin heavy constant mu)
- TBX10 (T-box transcription factor 10)
- SLC27A3 (solute carrier family 27 member 3)
- ISG20 (interferon stimulated exonuclease gene 20)
- NREP (neuronal regeneration related protein)
- BHLHE40 (basic helix-loop-helix family member e40)
- CCL17 (C-C motif chemokine ligand 17)
- GPC1 (glypican 1)
- CDH3 (cadherin 3)
- CACNA1I (calcium voltage-gated channel subunit alpha1 I)
- REEP4 (receptor accessory protein 4)
- BRMS1 (BRMS1 transcriptional repressor and anoikis regulator)
- C11orf71 (chromosome 11 open reading frame 71)
- PHGDH (phosphoglycerate dehydrogenase)
- COPZ1 (coat protein complex I subunit zeta 1)
- APEH (acylaminoacyl-peptide hydrolase)
- TGFB2 (transforming growth factor beta 2)
- HNF4G (hepatocyte nuclear factor 4 gamma)
- BAIAP2 (BAR/IMD domain containing adaptor protein 2)
- CRY2 (cryptochrome circadian regulator 2)
- AASS (aminoadipate-semialdehyde synthase)
- CAP2 (cyclase associated actin cytoskeleton regulatory protein 2)
- CRTC3 (CREB regulated transcription coactivator 3)
- CDK8 (cyclin dependent kinase 8)
- GOLGB1 (golgin B1)
- ITIH4 (inter-alpha-trypsin inhibitor heavy chain 4)
- ZNF821 (zinc finger protein 821)
- ATXN2L (ataxin 2 like)
- HEMK1 (HemK methyltransferase 1, mitochondrial release factors N(5)-glutamine)
- KIF5C (kinesin family member 5C)
- CASP10 (caspase 10)
- PRCP (prolylcarboxypeptidase)
- ERLIN1 (ER lipid raft associated 1)
- ADH5 (alcohol dehydrogenase 5 (class III), chi polypeptide)
- GGCX (gamma-glutamyl carboxylase)
- PTPN22 (protein tyrosine phosphatase non-receptor type 22)
- BAP1 (BRCA1 associated deubiquitinase 1)
- C11ORF48
- PTPRF (protein tyrosine phosphatase receptor type F)
- C6orf62 (chromosome 6 open reading frame 62)
- ALDH3A2 (aldehyde dehydrogenase 3 family member A2)
- ARFGAP1 (ARF GTPase activating protein 1)
- ASIC2 (acid sensing ion channel subunit 2)
- HSPH1 (heat shock protein family H (Hsp110) member 1)
- ARID1A (AT-rich interaction domain 1A)

Down-regulated or lower (89):
- SUPV3L1 (Suv3 like RNA helicase)
- COG4 (component of oligomeric golgi complex 4)
- CCL13 (C-C motif chemokine ligand 13)
- DUSP7 (dual specificity phosphatase 7)
- CHEK1 (checkpoint kinase 1)
- IMPDH1 (inosine monophosphate dehydrogenase 1)
- ACTB (actin beta)
- ARAP2 (ArfGAP with RhoGAP domain, ankyrin repeat and PH domain 2)
- SMNDC1 (survival motor neuron domain containing 1)
- SATB1 (SATB homeobox 1)
- CLEC1B (C-type lectin domain family 1 member B)
- GPC4 (glypican 4)
- HK3 (hexokinase 3)
- SHTN1 (shootin 1)
- ATF7IP (activating transcription factor 7 interacting protein)
- CNOT4 (CCR4-NOT transcription complex subunit 4)
- DNM2 (dynamin 2)
- CCHCR1 (coiled-coil alpha-helical rod protein 1)
- IL16 (interleukin 16)
- CD207 (CD207 molecule)
- PDE4DIP (phosphodiesterase 4D interacting protein)
- CACNA1I (calcium voltage-gated channel subunit alpha1 I)
- DEGS1 (delta 4-desaturase, sphingolipid 1)
- AFF4 (ALF transcription elongation factor 4)
- APRT (adenine phosphoribosyltransferase)
- LIPA (lipase A, lysosomal acid type)
- CDC14B (cell division cycle 14B)
- DAPK3 (death associated protein kinase 3)
- BFSP1 (beaded filament structural protein 1)
- BZW1 (basic leucine zipper and W2 domains 1)
- SKIC2 (SKI2 subunit of superkiller complex)
- DAPK2 (death associated protein kinase 2)
- ADRA1A (adrenoceptor alpha 1A)
- STAT5B (signal transducer and activator of transcription 5B)
- GPLD1 (glycosylphosphatidylinositol specific phospholipase D1)
- SYTL2 (synaptotagmin like 2)
- ELK4 (ETS transcription factor ELK4)
- ITGA2B (integrin subunit alpha 2b)
- FANCI (FA complementation group I)
- CHST3 (carbohydrate sulfotransferase 3)
- ABHD17A (abhydrolase domain containing 17A, depalmitoylase)
- FN1 (fibronectin 1)
- KXD1 (KxDL motif containing 1)
- APOBEC3G (apolipoprotein B mRNA editing enzyme catalytic subunit 3G)
- OXCT1 (3-oxoacid CoA-transferase 1)
- DSP (desmoplakin)
- CALU (calumenin)
- CPNE6 (copine 6)
- CDK16 (cyclin dependent kinase 16)
- EIF3M (eukaryotic translation initiation factor 3 subunit M)
- CES3 (carboxylesterase 3)
- ZNF783 (zinc finger protein 783)
- HAND2 (heart and neural crest derivatives expressed 2)
- DENR (density regulated re-initiation and release factor)
- ZC2HC1C (zinc finger C2HC-type containing 1C)
- GOSR2 (golgi SNAP receptor complex member 2)
- AGFG1 (ArfGAP with FG repeats 1)
- ZSCAN12 (zinc finger and SCAN domain containing 12)
- IDUA (alpha-L-iduronidase)
- DNAJB12 (DnaJ heat shock protein family (Hsp40) member B12)
- ZNF79 (zinc finger protein 79)
- FFAR3 (free fatty acid receptor 3)
- CLOCK (clock circadian regulator)
- ALDOA (aldolase, fructose-bisphosphate A)
- CFB (complement factor B)
- ZNHIT6 (zinc finger HIT-type containing 6)
- HBS1L (HBS1 like translational GTPase)
- ARID3B (AT-rich interaction domain 3B)
- BIRC5 (baculoviral IAP repeat containing 5)
- ZYX (zyxin)
- LSR (lipolysis stimulated lipoprotein receptor)
- ZNHIT2 (zinc finger HIT-type containing 2)
- MROH9 (maestro heat like repeat family member 9)
- AURKA (aurora kinase A)
- ZSCAN16 (zinc finger and SCAN domain containing 16)
- AP3D1 (adaptor related protein complex 3 subunit delta 1)
- ATF6 (activating transcription factor 6)
- DEPDC5 (DEP domain containing 5, GATOR1 subcomplex subunit)
- FAM162A (family with sequence similarity 162 member A)
- GPAA1 (glycosylphosphatidylinositol anchor attachment 1)
- CHD3 (chromodomain helicase DNA binding protein 3)
- DYNLT3 (dynein light chain Tctex-type 3)
- COPB2 (coat protein complex I subunit beta 2)
- ARID5B (AT-rich interaction domain 5B)
- ACO2 (aconitase 2)
- DHX9 (DExH-box helicase 9)
- TEF (TEF transcription factor, PAR bZIP family member)
- B4GALT4 (beta-1,4-galactosyltransferase 4)
- CACNA2D1 (calcium voltage-gated channel auxiliary subunit alpha2delta 1)
